Organism: Homo sapiens
Source: Harmonizome dataset Tahoe Therapeutics Tahoe 100M Perturbation Atlas
Set type: drug perturbation
Association: gene-drug perturbation associations by differential expression of gene following drug perturbation
Measurement: gene expression by RNA-seq

Increased expression (100):
- VIM (vimentin)
- MT2A (metallothionein 2A)
- GAPDH (glyceraldehyde-3-phosphate dehydrogenase)
- HSP90B1 (heat shock protein 90 beta family member 1)
- HSP90AB1 (heat shock protein 90 alpha family class B member 1)
- FTL (ferritin light chain)
- LDHA (lactate dehydrogenase A)
- RPS8 (ribosomal protein S8)
- HSP90AA1 (heat shock protein 90 alpha family class A member 1)
- RPS12 (ribosomal protein S12)
- AHNAK (AHNAK nucleoprotein)
- NPM1 (nucleophosmin 1)
- RPS3 (ribosomal protein S3)
- PTMA (prothymosin alpha)
- RPL12 (ribosomal protein L12)
- HSPA5 (heat shock protein family A (Hsp70) member 5)
- HNRNPA2B1 (heterogeneous nuclear ribonucleoprotein A2/B1)
- RPL26 (ribosomal protein L26)
- TPT1 (tumor protein, translationally-controlled 1)
- RACK1 (receptor for activated C kinase 1)
- ENO1 (enolase 1)
- MT1E (metallothionein 1E)
- CANX (calnexin)
- SPAG9 (sperm associated antigen 9)
- RPL37A (ribosomal protein L37a)
- PGK1 (phosphoglycerate kinase 1)
- PABPC1 (poly(A) binding protein cytoplasmic 1)
- RPL5 (ribosomal protein L5)
- EEF2 (eukaryotic translation elongation factor 2)
- SCD (stearoyl-CoA desaturase)
- SQSTM1 (sequestosome 1)
- DST (dystonin)
- TMSB10 (thymosin beta 10)
- LOC112694756 (uncharaterized LOC112694756)
- EREG (epiregulin)
- RPL4 (ribosomal protein L4)
- RPL31 (ribosomal protein L31)
- RPS27A (ribosomal protein S27a)
- UBC (ubiquitin C)
- KTN1 (kinectin 1)
- ACTG1 (actin gamma 1)
- ERO1A (endoplasmic reticulum oxidoreductase 1 alpha)
- DNAJC5 (DnaJ heat shock protein family (Hsp40) member C5)
- IFITM1 (interferon induced transmembrane protein 1)
- RPL36 (ribosomal protein L36)
- RPL23 (ribosomal protein L23)
- RPL18 (ribosomal protein L18)
- BNIP3L (BCL2 interacting protein 3 like)
- RPL27 (ribosomal protein L27)
- DYNC1H1 (dynein cytoplasmic 1 heavy chain 1)
- PCBP2 (poly(rC) binding protein 2)
- CALR (calreticulin)
- RPS19 (ribosomal protein S19)
- ERRFI1 (ERBB receptor feedback inhibitor 1)
- RPS4X (ribosomal protein S4 X-linked)
- CAPRIN2 (caprin family member 2)
- PTP4A2 (protein tyrosine phosphatase 4A2)
- RPL7A (ribosomal protein L7a)
- NAP1L1 (nucleosome assembly protein 1 like 1)
- EIF1 (eukaryotic translation initiation factor 1)
- NIBAN2 (niban apoptosis regulator 2)
- SDC4 (syndecan 4)
- EEF1G (eukaryotic translation elongation factor 1 gamma)
- EIF4A1 (eukaryotic translation initiation factor 4A1)
- RPL19 (ribosomal protein L19)
- POFUT4 (protein O-fucosyltransferase 4)
- ENO2 (enolase 2)
- RPLP0 (ribosomal protein lateral stalk subunit P0)
- YBX1 (Y-box binding protein 1)
- RPLP2 (ribosomal protein lateral stalk subunit P2)
- RPS6 (ribosomal protein S6)
- EZR (ezrin)
- RPS13 (ribosomal protein S13)
- HDAC9 (histone deacetylase 9)
- RPL11 (ribosomal protein L11)
- SRRM2 (serine/arginine repetitive matrix 2)
- GARS1 (glycyl-tRNA synthetase 1)
- MORF4L2 (mortality factor 4 like 2)
- RPL17-C18orf32 (RPL17-C18orf32 readthrough)
- MT1X (metallothionein 1X)
- ANGPTL4 (angiopoietin like 4)
- RPL37 (ribosomal protein L37)
- HDLBP (high density lipoprotein binding protein)
- CXCL8 (C-X-C motif chemokine ligand 8)
- AKAP9 (A-kinase anchoring protein 9)
- RPS27 (ribosomal protein S27)
- PLK2 (polo like kinase 2)
- TTC3 (tetratricopeptide repeat domain 3)
- P4HB (prolyl 4-hydroxylase subunit beta)
- RPL13A (ribosomal protein L13a)
- APLP2 (amyloid beta precursor like protein 2)
- RPL35A (ribosomal protein L35a)
- KDM3A (lysine demethylase 3A)
- SET (SET nuclear proto-oncogene)
- EIF4A2 (eukaryotic translation initiation factor 4A2)
- DDIT4 (DNA damage inducible transcript 4)
- SPTAN1 (spectrin alpha, non-erythrocytic 1)
- SFTPA2 (surfactant protein A2)
- JUN (Jun proto-oncogene, AP-1 transcription factor subunit)
- RPLP1 (ribosomal protein lateral stalk subunit P1)

Decreased expression (100):
TP63, IMMP2L, RASSF8, SEMA3A, NFAT5, CD44, IL1RAPL1, CADM2, TSC22D1, PSD3, SRGAP1, CFAP299, DPYD, SEMA3C, EHBP1, WARS1, DDX60L, RIGI, ZDHHC14, COL5A2, TANC2, RAD51B, SMURF2, DPH6, TTC28,
TNS3, EFNA5, DLG1, PDE10A, RAB27B, RNF213, SDK1, VMP1, SMCHD1, ALDH7A1, THSD4, PTK2, FAF1, DNER, DNAH14, STAT1, CMSS1, PNPT1, EXOC4, EIF2AK2, ZMYND8, SERPINA3, SAMHD1, PARD3, ZC3HAV1,
PIAS2, SLC4A7, AMBRA1, ACACA, DIAPH3, ETV6, STXBP5, PRKRIP1, TGM2, TPRG1, ZMIZ2, SMIM44, PLSCR1, IFIT2, EPHA4, SLC39A10, XAF1, TFDP2, OSMR, LMNTD1, TAS2R14, FBXO11, KCNK5, PMP22, SRPK2,
SMURF1, RGS5, CUBN, RANBP17, LRP1B, SPIDR, FERMT1, HERC6, SERPINB1, NEBL, CNIH3, ANTXR2, MACROD1, BMPR2, UBE2E3, CCDC91, SLC38A6, PLOD1, BRINP3, CSMD3, LY6E, SKIL, OASL, POLA1, MNAT1

Set: LJI308_MIA PaCa-2
LJI308 perturbation in MIA PaCa-2 cell line (Tahoe Therapeutics)
